Perturbed factor: ABL1 (DataSet_03_367)
Species: Homo sapiens
Database: KnockTF
Method: differential expression after knockdown or knockout of a transcription factor or cofactor; direction is not given

Most changed genes, in the source's order (500):
EREG, CD3G, GRM3, CHRNB3, PDK1, CUBN, LOC100287846, TLR6, NRF1, ABCD2, OR56B4, LOC643406, FREM2, IRF8, MYO19, FMO5, BCAN, NDUFA6, EFHB, ACADL, PTGDS, CDCP1, METRNL, SNORD100, UCA1,
LGI2, CRABP1, SPC25, ODAM, MT1B, MAB21L1, CRIP3, PLEKHG6, LETM2, GAL, LOXL1, UGT2B11, DCDC1, FBXL16, MKI67, TMEM278, SLC38A4, H3C3, BIVM, MIR3131, PCDHB7, TAS2R38, IL2RG, LFNG, RGS19,
EFNB3, SRD5A2, CLMN, PCLO, PI3, PRR15L, CAMTA1, PCDHGB8P, SORCS2, KLRG2, CCN2, ARHGDIB, EPB41L4B, CLIC4, ASPHD2, MT1X, SLC25A18, BCL7C, FUT1, SETMAR, HAPLN1, ABCA6, ORM2, H2AC16, YBX2,
BAZ2A, CYP1A2, SLC26A10P, IGFBPL1, RRM2, PTPRQ, PEX26, GPC1, MT1H, WDR73, PCDHB11, FOXQ1, EFNA1, ZBTB20, FGF18, PBXIP1, PFN4, MOCS2, GPRIN2, FJX1, HTR1B, FOS, KISS1R, PSAPL1, SLC34A1,
KCNS1, RNF157, IGFBP5, CYP2E1, C1QTNF4, LAPTM5, TBC1D26, RPL21P44, DTX1, BATF3, HTRA1, PDE6A, NPY6RP, GNG11, IGFBP1, HOXA7, B3GNT9, FADS6, KCTD12, SAMD15, CLDN11, ATP1A2, GNA14, GAS2L3, TCAP,
KCTD17, GVINP1, STK32A, CYP46A1, AVP, CNGB3, S1PR1, LIPH, PPP1R14C, WNK1, ZNF793, F13B, PGC, GLIPR1, NEGR1, SMTNL2, GNRHR2, GAL3ST2, FOXJ3, ASB4, AZGP1, PBLD, SLC38A5, MAP1A, PABIR3,
RUMY1, S100A9, ABCC3, S100P, RNLS, UBE2C, EEF2K, DSCC1, ORM1, IGLON5, COLEC12, GLP2R, E2F2, SOCS3, SLC30A4, GRIN3A, N4BP3, CIMAP1C, DUSP8, NPTX2, IER3, CHST1, PHLDA2, ADH1A, STARD6,
TMEM158, AKR1B10, PCNP, TMEM87A, TTBK1, RASL11A, ESYT3, LOC283194, OVOL1, GIPC3, CAPN6, CCIN, HSD17B2, RPS6KA5, MT2A, H2AC4, IFI44L, LCN10, MLLT11, B4GALNT4, BDH1, CACNG4, NACAD, SLC22A14, TFF1,
OOEP, LINGO3, RTN4R, CHN2, SULT1E1, HPDL, SLC25A45, CAPN2, EMILIN3, PCDHB12, KCNK12, ZNF22-AS1, GCGR, MYO1D, HFM1, GRTP1, H2BC11, ZDHHC1, CAMK2N2, PRSS8, PDK4, NKX2-8, IFIT2, LUM, NKAIN1,
CDH23, CPN1, B9D1, TCN1, LOC442497, ATP10D, CLMB, MORN1, DIABLO, G0S2, C2CD4A, MZT1, CRYM, ITGA2B, ALOX15, LGALS3, SNORD23, DNAI4, RUVBL1, PNMA2, IGFBP2, ZNF254, PVT1, FURIN, BIRC3,
UAP1, NTMT2, NOP16, GNAZ, NLRC5, STAU1, PEAR1, SNORD78, COL9A3, NIBAN1, YY2, CAMK2G, LCT, CFTR, NOTUM, AADAC, NXPH4, ZNF467, NOTCH1, C1QL4, ARHGAP11B, SNORA9, FST, EEF1A2, SLC35A3,
IFITM2, SERHL, SLC40A1, SPEF1, PSMC5, GLP1R, UBE2E2, LEAP2, HMX3, DLEU1, CCDC30, SKAP2, SPTBN1, ATP10B, TMEM144, DCTN4, LDOC1, TMEM61, LIN28A, TEX19, MYC, EID2, S1PR3, PADI2, STAR,
CXCL3, LMTK3, TFF2, SNORD43, GJA1, KCTD19, ACBD7, TIMP4, MICAL2, RHBDL3, H6PD, WNT8B, CHRM1, MACIR, SLC8A2, CDA, TIGD4, CHRM5, ANKRD36BP1, ITFG1, LRRC25, ALOX12P2, FSIP1, CAMKV, RPL7L1,
SRR, RBP7, FLRT2, LGALS2, ZNF18, IRX3, SYNGR1, CERK, RAB20, BICD2, NUDT6, LRRC66, DRC10, TDO2, AGPAT3, ELL2, DOCK8-AS1, MAGEL2, EXOSC5, CLDN4, SERPINA7, ZC3H12D, AURKAP1, TMEM81, SCARA3,
AGXT, CAMK2D, LDLRAP1, CREG2, LMF1, DKK1, RAB39B, IFI27L2, ADAMTS5, ZIC2, PDGFRA, PPP1R12A, TMEM33, TSPYL4, INHA, LOC100133091, NYX, TMEM150C, TNFRSF1B, CCN3, DUOX2, PDZK1IP1, UNC119, NXPH2, GFPT2,
AADAT, NAT9, ZNF300P1, PIGV, TCP11L2, CEPT1, PDE7B, ADRA2B, CYP11A1, OSCP1, PRSS42P, PSMD9, PAPPA2, GPR160, PCK1, ARAP3, CEP63, TBX15, PRRX2, SNHG4, SDF2, GBP3, HSPA2, CPA1, TMEM59L,
SNORD74, SH3BP4, COL12A1, SPATA17, STYX, GPRC5A, PRODH2, BFSP1, TBPL1, CXCL6, SYCE2, GPRC5D, RPS15AP10, ZNF513, SNX5, CRIP1, ZNF648, STYK1, RP1L1, CYP1A1, SLC4A11, TTN, CERCAM, LRATD2, SUGT1P1,
DYNLT5, RNF144B, ZSCAN1, DBP, SEL1L3, HES2, VASN, RAB38, MORN3, SPSB4, TMEM45B, DOC2B, LHFPL1, ANXA2P2, ICMT, RELL1, SLC28A2, SPEF2, SIPA1L2, H2AC20, H2BC9, CLDN3, TNNC1, MXD3, NRG4,
ATP6V0C, IDH1, EXOC3L2, ZIC5, THBS4, ORAI1, ROR1, MBD3, LPL, VAX2, PLAAT2, PRKCI, MAL2, ADAMTS7, CHCT1, FOXE3, SNORD101, MESP2, LSM7, MRPL16, PRKCSH, CHRM4, UBE2S, PCDHB13, UGT1A1,
CRISPLD1, CORO1B, A1BG-AS1, LOXL2, BCL2L14, ATL2, TMEM105, TMEM221, LOC100130950, C3P1, CCDC87, NFIL3, TYRO3, CCND1, MMD, LRFN5, RGS3, SPOCK2, PPP1R1A, NSMAF, TUBA3D, EGR1, FAM8A1, IFT57, NGEF
